# LJP006 A549 24H-CGP-60474-1.11

Organism: Homo sapiens
Source: Enrichr library LINCS L1000 Chem Pert
Set type: genes differentially expressed after treatment with a drug or compound
Resource: https://clue.io/

Up-regulated or higher (129):
MT1F, AIF1, EXT1, CCN3, MAPK13, IFITM3, F8, IL6, PROS1, FOSB, POSTN, MAMLD1, GHR, EIF5A, ALDH5A1, FOS, FRZB, SLPI, COL11A1, F13A1, PTTG1IP, ADH1B, VDAC1, BACE2, TSPAN7,
PLTP, CCN1, CAV2, IKZF1, IFIT2, CP, SLIT2, AMFR, MYLK, MUC1, CFI, FEZ1, TMEM47, GPM6A, PLPP1, ITM2A, WSB1, FRY, TPP1, SERPINA3, ZSCAN18, SCARB2, AQP1, IFI6, PBLD,
CILP, RAC2, VAT1, SORD, TMSB15A, MGP, SERPINF1, EFEMP1, EPAS1, KCNMA1, ATF3, ENPP2, STC1, H1-2, MT1E, DKK3, ASAH1, CYBRD1, IGFBP7, CTTN, LEPR, ANPEP, IFIT1, IFITM1, COL14A1,
SPP1, CTBS, NMU, MXRA7, KCNJ15, CALB1, TNFSF10, ABCA8, ISG15, ASPN, VTCN1, C3, CHRDL1, CEP70, FOLR1, HCAR3, LAMP1, APOD, AOC1, LTBP1, THY1, NR4A2, RSAD2, FAM8A1, IDS,
TFPI, EGR1, VNN1, SMARCA4, SERPINA5, FBLN1, CD302, MAOA, LAMP2, CFB, TTC3, CDKN1C, OLFM4, ADIRF, MT1M, MME, EPCAM, COL1A2, FMO2, FGF13, SSR4, FXYD5, PRDX2, CPM, ECM2,
SCD5, VSIG4, GPNMB, TIMP3

Down-regulated or lower (57):
- ADO (2-aminoethanethiol dioxygenase)
- SFN (stratifin)
- GRB7 (growth factor receptor bound protein 7)
- ALDH3A2 (aldehyde dehydrogenase 3 family member A2)
- CD24 (CD24 molecule)
- CXCL14 (C-X-C motif chemokine ligand 14)
- ATP1B1 (ATPase Na+/K+ transporting subunit beta 1)
- NUP62 (nucleoporin 62)
- DKK1 (dickkopf Wnt signaling pathway inhibitor 1)
- IGFBP4 (insulin like growth factor binding protein 4)
- CDC25B (cell division cycle 25B)
- CCNA2 (cyclin A2)
- TXLNA (taxilin alpha)
- PCNA (proliferating cell nuclear antigen)
- RNPS1 (RNA binding protein with serine rich domain 1)
- ALDH3A1 (aldehyde dehydrogenase 3 family member A1)
- SMAD3 (SMAD family member 3)
- DNAJB1 (DnaJ heat shock protein family (Hsp40) member B1)
- HSPH1 (heat shock protein family H (Hsp110) member 1)
- USP22 (ubiquitin specific peptidase 22)
- CALML3 (calmodulin like 3)
- ARHGEF3 (Rho guanine nucleotide exchange factor 3)
- AKR1B10 (aldo-keto reductase family 1 member B10)
- CDCA4 (cell division cycle associated 4)
- MARCKS (myristoylated alanine rich protein kinase C substrate)
- LYZ (lysozyme)
- RAB4A (RAB4A, member RAS oncogene family)
- NOP16 (NOP16 nucleolar protein)
- NOL11 (nucleolar protein 11)
- TFF1 (trefoil factor 1)
- HSPA8 (heat shock protein family A (Hsp70) member 8)
- NOP56 (NOP56 ribonucleoprotein)
- TOMM70 (translocase of outer mitochondrial membrane 70)
- CDC20 (cell division cycle 20)
- FBL (fibrillarin rRNA 2'-O-methyltransferase)
- DLGAP5 (DLG associated protein 5)
- POLE2 (DNA polymerase epsilon 2, accessory subunit)
- BLMH (bleomycin hydrolase)
- USP7 (ubiquitin specific peptidase 7)
- TSKU (tsukushi, small leucine rich proteoglycan)
- CDC42EP4 (CDC42 effector protein 4)
- HSPA1A (heat shock protein family A (Hsp70) member 1A)
- DDIT4 (DNA damage inducible transcript 4)
- MRPS12 (mitochondrial ribosomal protein S12)
- CA12 (carbonic anhydrase 12)
- MYO10 (myosin X)
- CIAO3 (cytosolic iron-sulfur assembly component 3)
- RGS2 (regulator of G protein signaling 2)
- GPX2 (glutathione peroxidase 2)
- TLE1 (TLE family member 1, transcriptional corepressor)
- HSPA2 (heat shock protein family A (Hsp70) member 2)
- TNPO1 (transportin 1)
- SRGN (serglycin)
- AHNAK (AHNAK nucleoprotein)
- BAG3 (BAG cochaperone 3)
- HMOX1 (heme oxygenase 1)
- HNRNPA1 (heterogeneous nuclear ribonucleoprotein A1)
